Organism: Homo sapiens
Source: Enrichr library L1000 Kinase and GPCR Perturbations
Set type: genes differentially expressed after knockdown, knockout, mutation or overexpression of the named gene
Resource: https://clue.io/

Up-regulated or higher (300):
CPLANE2, FRS3, CHRNA2, KCNA6, TCP10L3, PLCH2, DRD2, HES2, THAP3, CDX2, TTC22, HAND2, CUL9, NPFF, BTRC, TRPV4, H6PD, SPMAP2, DKFZP434A062, RGS12, CHRNA6, SRF, LGALS13, TRPC7, DPP3,
HCN2, ADAM30, NEUROD4, IGHG1, NIPAL3, MED8, EFNA5, ANKRD53, IGF2-AS, MRTFA, MAGEC2, NCR2, GPR75, CYP2W1, RBM41, CASP9, ZFHX2, STX2, MED25, B3GAT1, PRICKLE3, MIP, SPAG11A, SPAG8, RUNDC3A,
POLH, KIR2DS3, DUSP21, TCL6, SETDB1, CCDC40, PDZD7, SEMA3D, HERC2P3, RGS6, KIF25, HAPLN2, LOC100294145, ZNF205-AS1, KSR1, ITPKC, NRG2, KCNC1, PDE6B, TP53AIP1, TBX1, WNT16, CAT, C22orf31, SEMA6A,
RBMS2, SYN3, MMP16, NEUROG3, ZNF821, KCNQ4, OR7A5, MAGI1, NTRK3, CNOT4, KCNQ3, PFKFB1, CSNK1G1, PRAMEF12, TRPC2, ACIN1, NEUROD2, LINC00652, ROPN1B, CACNG2, PDX1, CEP104, RAPGEF3, CHD4, TRADD,
MTMR8, CDK19, ZXDB, HNF1A, DENND6B, CBFA2T2, PCDHA2, PLAAT2, KRT8, AFF3, MYH14, KLHL35, TNFRSF25, IQSEC2, SNTB2, MIR622, B4GALT5, IDS, ATP8B2, MOGAT2, ADGRF1, FLJ13224, HECTD3, VPS13B, DCHS2,
UNC45A, OR2H2, ZNF778, WNT6, OPN1SW, KRT9, NPY2R, ADCYAP1R1, EEA1, CEP164, CER1, PDE1C, OPRPN, HRH2, HSPA4, RRP1B, CABP2, PCDHA10, HTR1E, PACC1, HABP4, VPS13D, PDE6G, CHRNA4, TTLL5,
TUBG2, FAM120A, PHLPP2, DUX4L8, PTCH2, VPS9D1, TRPV5, CRACDL, ERC2-IT1, KIF13A, CLDN11, SLC26A1, TAF1C, LOC440792, KDM4A, DCAF13, OPRD1, LOC100131532, SSTR5, EIF4G2, TECTA, GTF2F1, CEMP1, ACTN4, FETUB,
ADARB1, CCDC87, LOC100508797, ZNF335, ADAMTS7, ESRRB, CSNK1D, OR3A2, CFAP410, HNF4A, CACNA1G, SLC16A8, HLA-DMA, GOLGA8G, PSMD5, DCUN1D2, OPRM1, RASSF4, CC2D1A, PLCB2, NR2E3, IKBKE, PTPN18, CDK5R1, OR2F1,
KIR2DS1, FOXP3, TSPY1, DCAF4, CRYBG2, PPP4R4, LINC00597, MRM1, PCDHA3, ANKRD1, NR6A1, RARB, OR10H1, PLPPR3, DNAJC16, ZNF79, MKRN7P, PIWIL2, DGKG, MGAT3, TRIM29, GABRB2, RRH, GNAO1, OCLM,
RAP2B, PI15, ETV3, PLD2, MASP1, LINC01558, AKAP13, CEP250, WNT8B, MRPL41, RNLS, HOXA6, JAK3, TXNRD2, SQSTM1, FKBPL, DGCR6L, EXD3, CCDC134, SFSWAP, SLC22A13, NECTIN1, SEZ6L, LRRN2, CACNG5,
LILRP2, TRIM26, TRAK1, BCORL1, PARVA, KRT3, MADD, ARSD, APC2, KCNK10, CPLX2, GPR32, CLCN6, PACS1, NDOR1, KIF25-AS1, MEGF8, CARD14, NFIX, MDM2, PRAMEF10, SLC18A3, EVI5, CDKL5, STK38,
TFEB, CLN8, CYP2D6, GLP1R, EXTL3, TRBV10-2, CPN1, MSI1, OTOF, DLEC1, HCFC1, LYPLA2, INE1, LETM1, LOC145678, ZNF460, TRIM3, GPR161, POU3F4, DIO3, HLA-DRB6, WHRN, SH3BP2, KIDINS220, RAB2A

Down-regulated or lower (300):
RPS6, INPP5B, RPL7A, SHPK, GP6, NUP85, CRISP1, PAPPA2, OR2F2, RPL3, SIRT5, IFNA10, MKI67, ERCC6L, MCMBP, FANCA, CEP152, HJURP, ABCC9, PLK4, C1orf35, SPACA1, EDDM3A, RPS4X, FBXO5,
RNASEH2B, NT5M, PHC3, DMC1, ZNF492, RPSA, CSTF1, POT1, TAS2R4, CTRL, RPLP1, TOP3A, OR7E24, RFXAP, HEMK1, PPIA, RPS27A, TIMELESS, KDM4D, PHF24, FASTKD2, IL23A, DSN1, SLC67A2, TAF6L,
MORC1, ATG4B, TRAIP, RPS13, IL24, H4C2, RPL32, KIF24, EEF1G, EDRF1, SLC25A31, QPCTL, FGF22, CGGBP1, RPL13A, RPL24, SLC4A5, CNDP2, RPL27, VPS41, RARA, CDY1, PIK3R4, ATP6V0A2, RPS14,
ADAM18, KDM3A, FAABTP, RPS24, CCDC82, PPP1R3A, EPPIN, ADGRE3, RPL5, CCIN, CDC25C, NEMP1, KIF20B, PIN1P1, KALRN, FAM204A, UBA52, RPL21, INTS15, H4C4, AUNIP, PDC, CCHCR1, LDHAL6B, POPDC2,
TADA3, TTK, SLC22A14, NCAPH, RPS3, HAUS5, AURKB, GNL3LP1, FIRRM, SMG7, TEX41, AGFG2, RECQL4, DEFB126, PARPBP, RIF1, NIN, METTL5, RPN1, RPL35A, RAD51, TADA2A, LOC100129648, NCAPH2, LINC00837,
COL4A4, ZFR2, FFAR2, SLC7A2, RPL30, COL4A3, RPL23A, URB1, EWSR1, STEAP4, RRP9, ADGB, CCL16, WAPL, TPT1, SNRK, RPL7, RPS20, RPL13, STARD8, RPL36A, SLCO1A2, PCDHGA9, CENPI, NRF1,
NR2C2, GAPDH, LARP7, MAGEB3, CHAT, LOC647070, KIF15, RFC2, ATAD5, RPL29, CD3G, ZNF142, PIWIL1, H4C5, GPR45, NEIL3, BNIP1, PSG11, EXO1, GTSE1, GNGT1, OR7C1, LMAN2, MTNR1B, HSPA8,
KHDC4, H2AC17, TIMP1, H3C7, ROS1, H2BC3, MAPK4, KIF2C, ATP5PO, HROB, H2BC13, RPL34, CCNT2, SPAG5, BRD7P3, SCAND2P, SLC68A1, DGKE, ZNF197, RPL9, SMIM2, ZBTB7C, CCNB2, RPS2P45, JPH2,
CCDC144A, NCAPG, RAD21L1, DHRS7B, CDK1, RPS18, AP4E1, SP2, KRT84, ZNF234, RPS27, BRDT, SEC22A, POLR2J4, AFG2B, LOC730227, RPL12, THOC5, DDX4, H4C1, MROH9, GABRA2, RPS9, MRPL20, KLHDC2,
NDUFB7, BPESC1, DDX28, PRIM1, BRCA1, HEXA-AS1, SPC25, H4C13, AGRP, SIVA1, ZFY, MAP7D3, RPS15A, CDCA8, RPL19, H3C1, PTGES3, SPAM1, H2AC15, RPL17, QRICH1, RPS3A, PHF8, AVP, CAPN10,
CBL, RPLP0, SNRNP200, C14ORF56, FBXO41, SLC6A6, NUP188, RPS29, EFCAB6, DVL2, ATP5PF, CCDC85B, CENPO, DNAJC9, RPS10, H2AC16, H3-4, PKMYT1, EDC3, RPL37, DDN, TRAV8-3, UTY, BUB1, F2RL3,
RPL15, PCNX1, RFX3, DNAAF8, H3C8, RDH8, DIAPH3, FPR2, EEF1A1, PPP4R2, TRPC3, RPS12, GATB, SUZ12, ZNF280B, MAGEB4, RPS16, PRPS1L1, CDT1, H1-3, RPL41, H3C3, SMARCAL1, DNA2, CDC7

Set: AURKB knockdown 96h A549
